BRD-K32373560
Homo sapiens, Harmonizome dataset LINCS L1000 CMAP Chemical Perturbation Consensus Signatures

Set type: small molecule perturbation
Association: gene-small molecule associations by differential expression of gene following small molecule perturbation
Measurement: gene expression by L1000 assay

Increased expression (211):
NBPF10, CES3, BAZ2A, ADAM19, MEGF8, TNK2, PLAT, INPP5D, ZMYND8, FCHO1, NFIC, ZNF562, CHD4, KRT8, AMIGO2, ITGB4, NUP210, AP3D1, GATAD2A, PRR11, CC2D1A, BRD4, EGFR, ADAM17, TANC2,
ALPK1, ZNF160, SAP30L-AS1, CPT1A, DIP2A, MMP15, RAPGEF3, SLC34A2, SPINT1, GPR157, POLR1B, GTF2F1, ZNF611, FBXW12, MAP2K7, DTX4, USB1, PPP6R1, TP63, LOXL1, CYBC1, ZBTB44, PWWP3A, HIP1, DENND3,
IGSF9B, NRG2, TFEB, IL20RA, TRPV6, ADGRG1, CCNJL, PYGB, PRKCSH, CD81, ECE1, TASL, ARID1A, GMEB1, ITGA3, EXTL3, CHSY1, PADI3, RNF216, ARAP3, UBQLN4, HSF1, ATP8B1, KCTD17, PGS1,
CSK, EPB41L1, DDB1, KRT18, ZNF205, IKBKB, CACNB4, TBX4, LAMA5, CAPN15, SEMA3C, FHOD3, MGLL, PKN1, ZNF721, PLIN3, HOXD1, KCNA1, AHNAK, PRRC2A, ORAI2, TRIM10, PRPF8, ENGASE, ETV5,
PCNX1, COL7A1, TNFSF14, ZC3H4, SNX27, SLC35E1, ANKRD11, HDAC9, HAUS2, CYP1A2, SLC16A3, DAPP1, PXDN, ACTN4, TNFRSF8, E2F4, PRMT2IP, PMAIP1, CDC42BPA, GOLGA2, SPN, CARD10, S100A11, SH2D2A, ADORA2B,
MKNK2, CTBP2, CDR2L, TNRC6B, MTCL2, SHFL, SHC3, AP2B1, NPIPB3, AP1G2, KLK8, NOTCH1, ERN2, NUDC, RNF31, MYBBP1A, SZT2, TLN1, DLG5, INHBB, RBM15B, PXN, TARS2, ZNF358, ENTPD6,
KLHL28, CIZ1, LSP1, DCAF7, LY6E, ATP2B2, ZNF665, KIAA0040, ARL4C, TCF7, BAHCC1, KIFC3, LIMK2, MAZ, PON3, CLIP2, OXTR, MAP7D1, JAG2, MOCS1, PRND, CLEC16A, LRFN3, SLITRK2, TOMM40,
SIPA1, RAB14, NCOR2, ETV6, RPL38, INSR, PA2G4, HUWE1, CACNA1D, BTBD18, SPTLC3, MRC2, UBE2H, UPK3B, THOP1, MPST, SDK2, POLR2J4, CBLC, GTF2H3, POLG, PTK2B, TMEM94, PIGZ, KRT83,
MAP3K9, ITGA5, FAT1, DOHH, NFIB, KRI1, ADH1B, ZNF506, FDXR, ITGAX, KPNB1

Decreased expression (218):
TGDS, INTS12, POLB, BAG4, CCDC59, RIT1, SNX2, RPP30, MBIP, HMGCR, BDH2, ERCC6L, PPP2R5A, ATP6V0A2, DDX50, EAPP, UBR7, SGCB, WRN, CHUK, CYP20A1, TBCC, FNTA, SNX6, PLK4,
GMFG, CHMP3, ATRAID, BCL11B, DBF4, COX7A2, SLC25A3, CCDC88C, MLX, STX12, RNF7, HHIPL2, ATP5MF, UBE2D3, MAPRE1, CD83, UFSP2, MPHOSPH10, SLC35F5, UNC50, SLC25A36, PPP1R2, COX7A2L, TMEM59, TBC1D19,
COL2A1, STX2, PRCP, PCCB, MAGEL2, TMEM242, ZNF175, COX17, ABAT, PRPS1, E2F6, MRPS18C, CD2, MKRN2, PIGK, ITGB3BP, KIN, ABCG5, MIS12, KANSL2, IMPA1, TRIP4, SEPTIN2, LTA4H, IDI2-AS1,
CENPQ, C1orf54, SEC22A, PPWD1, TMEM168, PKN2, CHEK2, SORT1, ARMCX5, EIF4E2, NTAN1, MAD2L1BP, SLC35A1, NDUFB2, HAUS3, PAX3, ASNSD1, HEXB, H1-5, OXSM, MTO1, LY96, PAX9, TMEM70, GTF2B,
CREG1, VCPIP1, GINS2, ZNF518A, PIK3C3, KDM3A, ASB9, SUCLG1, MRPL44, GCHFR, NDUFA10, SSUH2, HMGN2, TIMM8A, EXOC7, NDUFB8, HMGB2, CDC25C, SLC25A21, HINFP, MYOZ1, GLMN, ARSB, OSER1, TIAL1,
KIF18A, CRBN, STAM, PIGH, DNAJC9, HAX1, LIPT1, GOLGA4, COA1, UAP1, SLC35A3, IDI1, SMC6, SIVA1, TRMT5, CUL2, CLN5, RFC1, CENPI, PPP1R8, RIOK2, LZTFL1, ACTA1, MCUB, CASC3,
H2BC3, COQ3, ORC4, CLEC2B, AFG2B, LSM1, RNF5, BST1, H2BC14, ANKRD49, NMRK1, CDR2, SCRG1, DCAF17, MDH1, SPX, DCLRE1B, SERPINI1, ALX1, BBS9, DDHD2, NDUFS4, AIF1, ABITRAM, TTK,
ERLIN1, CD3D, POLR2G, MTERF1, MTERF4, CEP97, MGST3, EXTL2, PRKAB1, HJURP, POP5, ELF2, PPP2R3C, DDX6, RNF8, SLC30A5, PPA2, PTTG3P, RNGTT, GPN3, FAF1, TMSB15A, PPIH, ZBTB14, SLC67A2,
SNRNP25, DHX29, TRAPPC4, WDR19, NGDN, MFAP3, EZH2, MKLN1, FASTKD2, VBP1, COXFA4, HSD17B11, TXNDC15, NDUFB1, SLC38A6, CCDC6, CDK7, NECAB2
